Gene set: M1T1 Tonsil Dampens Spycep GSE107001 1
Species: Homo sapiens
Database: Enrichr library RNAseq Automatic GEO Signatures Human
Study: GSE107001
Set type: genes differentially expressed between conditions of a GEO RNA-seq study

Up-regulated or higher (250):
HMGCR, SAT1, TMEM265, RND1, HLA-A, ETS2, PTGS2, FCMR, PPP1R15A, ZNF432, NR3C1, CREB5, FOSL1, ADRB2, PTGER4, RLF, C11orf68, SPRY2, AC004057.1, CEBPD, TNFRSF10B, TPRA1, IL6R, DNAAF9, ZSWIM6,
SMG1P1, DUSP8, CD83, BCL3, LDLR, NFAT5, SGK1, REL, KLHL21, AMOTL2, STK40, NFKBIE, CHIC2, MBD1, RNF169, CXCL1, CCL20, ITPRIP, SNX9, PPP1R15B, FOSB, EPC1, KDM6B, USP53, TSC22D2,
FBXL12, IER2, MYSM1, ARHGEF3, ELL2, CHMP1B, WSB1, PTPRM, USP43, GRAMD2B, MCL1, UGCG, MAFG, NBPF10, JUN, MAP3K1, H4C14, PHLDA2, YRDC, PLAU, ABL2, TGFA, EIF1, CKS2, PHLDA1,
FERMT2, TENT5C, IL1B, ZNF597, PLK3, EDN1, PARD6B, DUSP10, IL6, ELL, NUP58, SESN2, CSRNP2, ZNRF2, DUSP1, CDC42EP1, ZNF121, STX11, CXCL8, C11orf96, IL1A, PRDM1, TNFAIP2, CEBPB, TIPARP,
RNF223, SLC31A2, EGR4, EFNA1, CSGALNACT2, BHLHE40, HIVEP1, CXCL3, TM4SF19, TP53BP2, TSC22D1, PLAUR, NFKBIA, CLCF1, HIVEP2, EGR2, NOCT, ZNF317, RNASE7, NCOA7, IER5, ERN1, BCL2A1, UPP1, DAPP1,
NEDD4L, TBC1D10A, PELI1, NFKBIZ, WTAP, NUAK2, BIRC3, GADD45A, LIF, RAPH1, RSRC2, SOD2, GEM, RELB, NPC1, KCTD13, FZD8, UBTD2, RND3, PIM3, SERTAD1, AREG, CREBRF, BMP2, IL20,
CASP3, ZNF460, TNFAIP3, SERPINB8, ARID3B, EGR3, ZNF654, CLUHP3, RSRP1, HBEGF, RYBP, GADD45B, SOCS3, TRPV3, SLC25A25, EPHA2, TBX3, NPIPB5, CXCL2, NEU1, CYTH2, DMTF1, RP11-465B22.3, MCF2L2, PLXNA3,
HES1, TRIB1, EAF1, TNFSF9, KPLCE, NFKB2, CLDND1, MCTP1, ITPKC, PMAIP1, ARL5B, MAFF, SDC4, SLC19A2, NIBAN1, ELOVL7, OSER1, CCDC9, ZBTB43, ZNF841, JMJD1C, BTG2, MORC3, CCNL1, NRIP1,
RNF19B, IL24, PLK2, STARD4, ATXN7, NBPF19, NFE2L2, FAM107B, CPEB4, PPP1R3B, CORO6, SEMA7A, DUSP5, CSRNP1, ZFP36, PLXNB3, TICAM1, ADCY6, GPR87, RNF19A, TNF, INSIG1, TNFRSF1B, HMGCS1, BACH1,
RP11-288H12.3, SPRY4, PNRC1, RESF1, DCP1A, IRF1, NEDD9, IL33R, CCDC85B, DDIT3, ZNF697, DLC1, TRAF1, H4C5, NEURL3, C3orf52, ATF3, PLEKHM1P1, FLCN, IRAK2, NFKB1, RNF39, ZNF513, CH17-472G23.4, TNFRSF12A

Down-regulated or lower (250):
AASDHPPT, ABHD10, ACBD5, ACTR8, AGGF1, ALKBH4, ANGEL2, ANKEF1, ANP32A, ARMC7, ARMCX1, ASB13, ASB8, ASF1A, ASPHD2, AURKA, BAZ1B, BBS10, BIVM-ERCC5, BLOC1S5, BLTP3A, BMPR1A, BORA, BRD3OS, C17orf58,
C8orf48, C9orf40, CAND1, CASKIN2, CBFA2T3, CBX2, CCDC51, CCDC8, CDPF1, CENPBD1P, CEP97, CFAP97, CHAF1A, CHAMP1, CIBAR1, CLPX, CNOT11, CNOT9, COG8, CPSF3, CPT2, CSE1L, CWC15, DDIT4, DHX57,
DNAJC14, DOLK, DTX3L, DUS2, EAPP, EBAG9, EDARADD, ELAC1, EOLA1, EPOP, F8A1, FADD, FAM120B, FAM50B, FAM53B, FANCF, FBXL4, FBXW2, FTO, GEMIN6, GINS1, GIT2, GMPS, GOLIM4, GPR180,
GPX8, GSPT2, GYG1, HASPIN, HMG20A, HOMEZ, IFIT5, IFT70A, IFT70B, INCENP, IRF2BP1, JADE1, JADE2, JRKL, KAT14, KBTBD6, KDM2B, KEAP1, KLHL9, KNSTRN, KPNA2, KPNA3, LCMT2, LIAT1, LRR1,
LRRC8D, MACO1, MAGEE1, MCM3, MIS18BP1, MKNK2, MMAA, MMACHC, MOB3A, MPHOSPH8, MRPL16, MRPL39, MRPL58, MRPS16, MRPS18B, MRPS18C, MSH6, MSL3B, MTMR4, MTNAP1, MYPOP, NACC2, NADK2, NARF, NETO2,
NFATC3, NFIC, NIF3L1, NR2F6, NSD1, NSUN5, NUDT12, OXSM, PAGR1, PCGF6, PCTP, PDCD2, PDCD2L, PGAP4, PIGM, PIK3R4, PIP4K2B, PLEKHA2, PMS2, POFUT3, POGK, POLD3, POMGNT2, PRMT6, PRUNE1,
PTGR3, PYM1, QNG1, QRSL1, QSER1, R3HCC1, RARS1, RASD2, RBM12B, RBM43, RDH14, RHOBTB1, RNASEL, RP11-111K18.1, RP11-313J2.1, RPUSD3, RSAD1, SAMM50, SAP30L, SENP8, SEPHS2, SESN1, SF3A3, SHROOM2, SIMC1,
SLC30A6, SLC33A1, SLF2, SLFN12, SMARCAL1, SMC3, SNAP47, SNPH, SNUPN, STARD7, SUFU, SUV39H1, SUV39H2, TACO1, TAMM41, TBCCD1, TCEAL8, TCEANC2, TDP1, TDP2, TFB1M, TGIF2, THAP11, THAP4, THAP5,
THNSL1, THUMPD3, TMEM177, TMPO, TRAM2, TRIB2, TRIM65, TRIM68, TRMT1L, TRMT5, TSHZ1, TSN, TTI1, TUSC1, TXNDC9, UBL4A, UBR7, USP13, VANGL1, VCF1, VIPAS39, VPS54, WDR81, WDR89, YEATS4,
ZBED1, ZBTB14, ZC3H4, ZC3HAV1, ZFP30, ZFP37, ZFP64, ZFP69B, ZMYM1, ZNF107, ZNF22, ZNF253, ZNF287, ZNF43, ZNF564, ZNF618, ZNF658, ZNF658B, ZNF680, ZNF681, ZNF689, ZNF724, ZNF747, ZSCAN26, ZYG11B
